Organism: Homo sapiens
Source: Enrichr library LINCS L1000 Chem Pert
Set type: genes differentially expressed after treatment with a drug or compound
Resource: https://clue.io/

Up-regulated or higher (86):
- THAP11 (THAP domain containing 11)
- HSF1 (heat shock transcription factor 1)
- FBXL12 (F-box and leucine rich repeat protein 12)
- HNF4G (hepatocyte nuclear factor 4 gamma)
- PLSCR3 (phospholipid scramblase 3)
- ERG (ETS transcription factor ERG)
- C2CD5 (C2 calcium dependent domain containing 5)
- NTRK2 (neurotrophic receptor tyrosine kinase 2)
- IGHM (immunoglobulin heavy constant mu)
- EEF1D (eukaryotic translation elongation factor 1 delta)
- ZNF586 (zinc finger protein 586)
- GZMA (granzyme A)
- ADRA2A (adrenoceptor alpha 2A)
- GALNT2 (polypeptide N-acetylgalactosaminyltransferase 2)
- IRS4 (insulin receptor substrate 4)
- UBE2C (ubiquitin conjugating enzyme E2 C)
- F3 (coagulation factor III, tissue factor)
- DAP (death associated protein)
- BFSP2 (beaded filament structural protein 2)
- CRB1 (crumbs cell polarity complex component 1)
- AAK1 (AP2 associated kinase 1)
- CLN8 (CLN8 transmembrane ER and ERGIC protein)
- ANXA11 (annexin A11)
- CDV3 (CDV3 homolog)
- KHDC4 (KH domain containing 4, pre-mRNA splicing factor)
- PAN2 (poly(A) specific ribonuclease subunit PAN2)
- ITGB5 (integrin subunit beta 5)
- NUSAP1 (nucleolar and spindle associated protein 1)
- GUF1 (GTP binding elongation factor GUF1)
- ACO2 (aconitase 2)
- BNIP3L (BCL2 interacting protein 3 like)
- EPOR (erythropoietin receptor)
- ATP2A3 (ATPase sarcoplasmic/endoplasmic reticulum Ca2+ transporting 3)
- CD24 (CD24 molecule)
- ADCY2 (adenylate cyclase 2)
- ACOX3 (acyl-CoA oxidase 3, pristanoyl)
- ADH5 (alcohol dehydrogenase 5 (class III), chi polypeptide)
- CDH3 (cadherin 3)
- DICER1 (dicer 1, ribonuclease III)
- APOA1 (apolipoprotein A1)
- EIF3M (eukaryotic translation initiation factor 3 subunit M)
- HEXIM1 (HEXIM P-TEFb complex subunit 1)
- DLG1 (discs large MAGUK scaffold protein 1)
- GRID2 (glutamate ionotropic receptor delta type subunit 2)
- MNAT1 (MNAT1 component of CDK activating kinase)
- MARCHF6 (membrane associated ring-CH-type finger 6)
- CASP6 (caspase 6)
- DTNA (dystrobrevin alpha)
- CASKIN2 (CASK interacting protein 2)
- BIRC5 (baculoviral IAP repeat containing 5)
- HLA-DQB1 (major histocompatibility complex, class II, DQ beta 1)
- DNAJC24 (DnaJ heat shock protein family (Hsp40) member C24)
- RAD51C (RAD51 paralog C)
- GEMIN4 (gem nuclear organelle associated protein 4)
- ADRA2B (adrenoceptor alpha 2B)
- TCP10L3 (t-complex 10 like 3 (pseudogene))
- KAT6A (lysine acetyltransferase 6A)
- AP3S2 (adaptor related protein complex 3 subunit sigma 2)
- CDC45 (cell division cycle 45)
- JPT2 (Jupiter microtubule associated homolog 2)
- CCN2 (cellular communication network factor 2)
- HSD17B11 (hydroxysteroid 17-beta dehydrogenase 11)
- WASHC3 (WASH complex subunit 3)
- ERLIN1 (ER lipid raft associated 1)
- JADE2 (jade family PHD finger 2)
- BAP1 (BRCA1 associated deubiquitinase 1)
- CDHR1 (cadherin related family member 1)
- RAB3GAP1 (RAB3 GTPase activating protein catalytic subunit 1)
- KIF20A (kinesin family member 20A)
- CDC14A (cell division cycle 14A)
- GDI2 (GDP dissociation inhibitor 2)
- SNCA (synuclein alpha)
- ANP32A (acidic nuclear phosphoprotein 32 family member A)
- PGRMC1 (progesterone receptor membrane component 1)
- GRB10 (growth factor receptor bound protein 10)
- LIG3 (DNA ligase 3)
- SERPINA6 (serpin family A member 6)
- ALDH3A2 (aldehyde dehydrogenase 3 family member A2)
- C11orf71 (chromosome 11 open reading frame 71)
- PTPN21 (protein tyrosine phosphatase non-receptor type 21)
- CCL25 (C-C motif chemokine ligand 25)
- ELAC2 (elaC ribonuclease Z 2)
- ZNF10 (zinc finger protein 10)
- AP2S1 (adaptor related protein complex 2 subunit sigma 1)
- ASRGL1 (asparaginase and isoaspartyl peptidase 1)
- DNTTIP2 (deoxynucleotidyltransferase terminal interacting protein 2)

Down-regulated or lower (67):
ABCA6, ACSBG1, ADRA1A, AHCYL2, AHNAK, AKAP13, ALDH9A1, ATF1, ATXN2L, BAZ2A, BBS4, BCKDHB, BCL2L10, BLTP1, BMP3, CBFA2T2, CCL8, CD164, CDK6, CHIC2, CHST5, CIAPIN1, CLEC1B, COPE, CRYBB1,
CTLA4, CTNNAL1, CTSE, CUL4B, DAG1, DCAF6, DDX54, DICER1, DLEC1, EEF1D, EPHB2, EXOG, FAM120A, FHL1, FKBP1A, FTSJ1, GINS2, GJB5, GPR161, HNRNPH2, HNRNPH3, IFT81, IL16, IL6ST, ILK,
ITGA2B, ITIH4, KARS1, LINC00574, MTCL1, NRF1, PRKCI, PRPF18, PRR5, RAB5C, RNMT, SCRN1, SLC5A6, SNHG20, TIAM1, TRAPPC6A, XYLB

Gene list: CPD001 PC3 24H-thioguanosine-10.0
